Organism: Homo sapiens
Source: Enrichr library HDSigDB Human 2021
Set type: gene signatures collected for Huntington's disease research
Resource: https://www.hdinhd.org/

Genes (62):
- ADAMTS18 (ADAM metallopeptidase with thrombospondin type 1 motif 18)
- ADAMTS6 (ADAM metallopeptidase with thrombospondin type 1 motif 6)
- AKAP12 (A-kinase anchoring protein 12)
- ARSJ (arylsulfatase family member J)
- BCL11A (BCL11 transcription factor A)
- BMP5 (bone morphogenetic protein 5)
- BMP7 (bone morphogenetic protein 7)
- C5 (complement C5)
- CCN1 (cellular communication network factor 1)
- CCN2 (cellular communication network factor 2)
- CELSR1 (cadherin EGF LAG seven-pass G-type receptor 1)
- CHMP1B2P (charged multivesicular body protein 1B2, pseudogene)
- CXCL14 (C-X-C motif chemokine ligand 14)
- CYP24A1 (cytochrome P450 family 24 subfamily A member 1)
- DACH1 (dachshund family transcription factor 1)
- DCBLD1 (discoidin, CUB and LCCL domain containing 1)
- DPP10 (dipeptidyl peptidase like 10)
- ELAVL2 (ELAV like RNA binding protein 2)
- ENC1 (ectodermal-neural cortex 1)
- FHOD3 (formin homology 2 domain containing 3)
- FUT9 (fucosyltransferase 9)
- GALNT10 (polypeptide N-acetylgalactosaminyltransferase 10)
- GCNT2 (glucosaminyl (N-acetyl) transferase 2 (I blood group))
- GDNF (glial cell derived neurotrophic factor)
- GPRIN1 (G protein regulated inducer of neurite outgrowth 1)
- HPGD (15-hydroxyprostaglandin dehydrogenase)
- IGFBP7 (insulin like growth factor binding protein 7)
- KCNMA1 (potassium calcium-activated channel subfamily M alpha 1)
- KIF26B (kinesin family member 26B)
- MAML2 (mastermind like transcriptional coactivator 2)
- MRC2 (mannose receptor C-type 2)
- MSI2 (musashi RNA binding protein 2)
- MSRB3 (methionine sulfoxide reductase B3)
- MYH14 (myosin heavy chain 14)
- NEXN (nexilin F-actin binding protein)
- NFATC2 (nuclear factor of activated T cells 2)
- NKAIN1 (sodium/potassium transporting ATPase interacting 1)
- NXPH2 (neurexophilin 2)
- PCDH7 (protocadherin 7)
- POPDC2 (popeye domain cAMP effector 2)
- PRAG1 (PEAK1 related, kinase-activating pseudokinase 1)
- PTHLH (parathyroid hormone like hormone)
- PTPRD (protein tyrosine phosphatase receptor type D)
- RAB39B (RAB39B, member RAS oncogene family)
- SCHIP1 (schwannomin interacting protein 1)
- SEPTIN5 (septin 5)
- SERTAD4 (SERTA domain containing 4)
- SLC16A9 (solute carrier family 16 member 9)
- SLC25A48 (solute carrier family 25 member 48)
- SLC4A8 (solute carrier family 4 member 8)
- SLC8A1 (solute carrier family 8 member A1)
- ST6GALNAC3 (ST6 N-acetylgalactosaminide alpha-2,6-sialyltransferase 3)
- SYNPO2 (synaptopodin 2)
- SYT1 (synaptotagmin 1)
- TLN2 (talin 2)
- TMEFF2 (transmembrane protein with EGF like and two follistatin like domains 2)
- TMEM200A (transmembrane protein 200A)
- TRPS1 (transcriptional repressor GATA binding 1)
- VGF (VGF nerve growth factor inducible)
- WNT7B (Wnt family member 7B)
- ZFHX4 (zinc finger homeobox 4)
- ZNF385B (zinc finger protein 385B)

Gene set: Up-regulated Genes In HD Vs Control Brain Endothelial Cells GSE97100
Study: GSE97100
